Organism: Homo sapiens
Source: Harmonizome dataset NIBR DRUG-seq U2OS MoA Box Gene Expression Profiles
Set type: drug perturbation
Association: gene-drug perturbation associations by differential expression of gene following drug perturbation
Measurement: gene expression by RNA-seq

Increased expression (4):
- MYL6 (myosin light chain 6)
- TIMM8B (translocase of inner mitochondrial membrane 8 homolog B)
- RPL11 (ribosomal protein L11)
- APRT (adenine phosphoribosyltransferase)

Set: BB-77-IG67_0.1uM
Dose=0.1uM, 1-(5-chloro-6-methoxypyridin-3-yl)-3-[6-cyano-4-[(3S)-3-methylmorpholin-4-yl]quinolin-3-yl]urea (Novartis, 162676061)
Link: https://pubchem.ncbi.nlm.nih.gov/compound/162676061
